# CPC014 VCAP 6H-BRD-K97764662-10.0

Organism: Homo sapiens
Source: Enrichr library LINCS L1000 Chem Pert
Set type: genes differentially expressed after treatment with a drug or compound
Resource: https://clue.io/

Up-regulated or higher (12):
- CLEC7A (C-type lectin domain containing 7A)
- ABL1 (ABL proto-oncogene 1, non-receptor tyrosine kinase)
- CA12 (carbonic anhydrase 12)
- CFAP45 (cilia and flagella associated protein 45)
- ACTL8 (actin like 8)
- NAXD (NAD(P)HX dehydratase)
- ETS2 (ETS proto-oncogene 2, transcription factor)
- NOTCH1 (notch receptor 1)
- EPAS1 (endothelial PAS domain protein 1)
- EPB41L2 (erythrocyte membrane protein band 4.1 like 2)
- ARHGAP28 (Rho GTPase activating protein 28)
- CLCN7 (Cl-/H+ antiporter 7)

Down-regulated or lower (1):
- ECPAS (Ecm29 proteasome adaptor and scaffold)
